Organism: Mus musculus
Source: Enrichr library RNAseq Automatic GEO Signatures Mouse
Set type: genes differentially expressed between conditions of a GEO RNA-seq study

Up-regulated or higher (250):
Cadm3, Aph1b, Limd2, Mier1, Kdr, Rasgrp3, Cavin2, Rnasel, Vamp7, Snx25, Ednrb, Casz1, Per2, Atp4a, Abcc5, Ubn2, Angpt1, Adgrl4, Slc25a20, Flvcr2, Mecp2, Nbeal1, Mxd4, Nin, Gm13394,
Trabd, Pigz, Helz2, Iah1, Gm14444, Pcca, Cyp2c69, Gm42785, Aldh3a2, Atxn7, Ldb2, Oit3, C1rb, Pde3b, Tmem129, Etfdh, S100a8, Azi2, Dipk2a, Stab2, Clec14a, Hydin, Galnt7, Anxa1, Yaf2,
Rb1, Epb41l3, Asb2, Gm9821, Bend7, Acadsb, Cd55, Fam135a, Cacnb4, S100a9, Dusp23, Fabp7, Laptm4a, Tmem70, Jam2, GM14548, Zfp260, Slc16a12, F8, Slc18b1, Kansl3, Rnf103, Tmem263, Rims3, Acad11,
Pcdh12, Dst, Diaph3, Tbc1d16, Zfp709, Fermt2, Vamp4, Habp4, Cyp2a22, Slc30a9, Pde4dip, Iffo1, Armcx4, Cd300e, Pcdh17, Itprid2, Vapb, Fmo1, Fam120c, Rsph3b, Ppbp, Ikbkg, Cdh2, Pilrb2, Lmcd1,
Zfta, Aldh1l2, Nfat5, Gm17415, Ssh2, Sel1l, Cept1, Lman2l, Slc39a8, Smarca1, Taok2, Rsbn1l, Ergic2, Sh3bgrl, Gm5822, Fgfrl1, Ndufs2, Pck2, Slc31a1, Zfp964, Them7, Gm45062, Cd200r4, Gm4787, Gpr155,
Lrrc3, Chil3, Arhgap10, Fabp2, Meis2, Pepd, Tmx1, Lrig2, Npr1, Acat1, Sbsn, Kansl1l, Gm44715, Gm15931, Kctd7, Tmcc2, Maob, Tmed7, Tspan33, C1s2, Kitl, Gm17132, Nectin3, Adgre4, Acads,
Tbc1d2b, Nek7, Glud1, Clock, Fam20b, Lactb2, Armcx1, Abca8b, Mtrnr2l7, Urgcp, Dram2, Stxbp6, Cgrrf1, Awat1, Crot, Cyyr1, Klhl22, Psma8, Atp10d, Arfgap3, Cdkn1c, Ebpl, Zfp516, Kctd12b, Ackr4,
Zfp422-ps, Nsmaf, Gm29094, Elf2, Dhrs4, Mest, Chml, Gm6039, Cryz, Ech1, Calm2, Acadl, Fam111a, Cd33, Rbm12b2, Sec62, Amfr, Zfp27, Atp8b1, Foxa1, Itpka, Ptger1, Rapgef5, Nnt, Ccdc8,
Tcf24, Fam20c, Nrxn1, Spcs2, Hbb-bs, Akap9, Atf5, Selenos, Nsun7, A2m, Zkscan3, Hoxb4, Abcc6, P3h1, Fignl2, Marchf8, Cblb, Apob, Spopl, Zcchc24, Serpina10, Kat2b, Ppox, Icmt, Lrp3,
Mcmdc2, Ackr5, Slc4a1, Nexn, Eloc, Tmem198, Zfp719, Ddx50, Smim10l1, Acaa1a, Npr3, Ift57, Fads6, Slc30a4, Hook3, Gata4, Abcg2, Niban1, Aadac, 6430548M08Rik, Mill2, St3gal3, Ugt2b34, Carhsp1, Ttc6

Down-regulated or lower (250):
Arhgap27, Nelfe, Cs, Adsl, Espn, Rasal1, Cdk5rap1, Rfx8, Hapln4, Ltbp2, Tns4, Sfn, Arpp19, Zfp1, Gm15603, Coq2, Chrna4, Mgl2, Cdc50c, Gm8146, Cblc, Csnk1g1, Vwa1, Lmtk3, Rpl3-ps1,
Itk, Plxdc2, Cyp2s1, Cacnb3, Scml4, Chchd5, Cx3cl1, Gramd1b, Ankrd27, Bcl2l14, Meox1, Fmod, Aloxe3, Lrrc8b, Twf2, Cyp1b1, Ptp4a1, Myo15b, Clcnka, Fxyd2, Rpia, Sephs2, Trem2, Bak1, Cdc34,
Grk3, Sfrp2, Ldaf1, Acacb, Ptgis, Gpi-ps, Eif2b3, Adcyap1r1, Gimap3, Rrp7a, Psme3ip1, Ap1s3, Elf3, Dnmt3b, Rps6kl1, Dock6, Atp1a3, Srcin1, Frem1, Sv2a, Prpf31, Cyp1a1, Cxcr3, Trbc1, As3mt,
S100a10, Col8a1, Nlrc3, Tsc22d4, Nolc1, Pak6, Dkk4, Cd300ld5, Ets2, Glt1d1, Dram1, Ifnlr1, Mapkapk3, Dnah17, Sparcl1, Cxcl14, B4galnt3, Fam184b, Gm31520, Banf1, Itgbl1, Tuba8, Slc16a3, Cyp21a1, Piezo2,
Mgp, Gm7507, Pth1r, Smim24, Cxcr6, Exosc1, Ncoa2, Rcn3, Sorl1, Pmm1, Gm20768, Gm3696, Lrwd1, Mlxipl, Gtf2b, Niban2, Sergef, Serpinb6a, Cdh13, Bmp8b, Flrt1, Il1rl2, Gm8774, Unc5b, AI413582,
Lsp1, Runx3, Rrs1, Dynlt2b, Btla, Rab34, Mrpl16, Ube2s, Mospd3, Mrc2, Mllt11, Emp1, Fxyd6, Pde4c, Oxct2b, Cdca5, Gm12892, Gsg1l, Snx17, Cadm4, Mgat3, Irf4, Fabp3, Eno1b, Cspg4,
Baiap2l1, Rac3, Ak1, Ccr7, Col6a3, Itpr1, Tbc1d10c, Kat5, Nkd2, Cyp17a1, Ckb, Lmna, Nat9, Anp32b, Mef2b, Gm7658, Rpl17-ps4, Prelid2, Amn, H4c9, Mmp2, Slc1a5, Cd276, Igsf11, Col1a1,
Rpusd3, Col4a5, Pltp, Fndc1, Prkn, Ms4a4b, Psmd9, Serinc2, Lox, Zfp473, Ssu72, Ranbp1, Castor1, Plekha2, Ccl5, Bbs4, Traf1, Pdlim7, Hjv, Cnot11, Ddx27, Tmem116, Cacna1g, Hmcn2, Atp6v0a4,
Scube1, Nasp, Gm21854, Ppm1j, Ptgfrn, Syngr1, Vamp3, Paqr5, Akt2-ps, Strip2, Cd300ld3, Ptges, Cpxm1, Pdgfa, Fcf1, Nucleolin, Arl4c, C2cd4c, Col15a1, Slc6a7, Stx3, Itpr3, Cd3d, Tatdn3, Svep1,
Tmem79, Plgrkt, Zdhhc12, Gm43247, Parp2, Klrc2, Fmnl1, Palm3, Ccn4, Prph, Ethe1, Cnmd, Mkrn2os, Ruvbl2, Htr1b, Scd1, Anapc15, Enah, Pcsk6, Cemip2, Fam32a, Fsd1, Cdc42bpg, Gm8226, Fus

Gene set: Mouse Liver Tumor Src-2 GSE94967 1
Study: GSE94967
